# Isamoltane

Organism: Homo sapiens
Source: Enrichr library LINCS L1000 Chem Pert Consensus Sigs
Set type: genes differentially expressed after treatment with a drug or compound
Resource: https://maayanlab.cloud/sigcom-lincs/#/Download

Up-regulated or higher (247):
ABLIM1, ACKR3, ACSBG1, ACYP2, ADD3, AEBP1, AFP, AKAP12, AKIRIN1, ANGPT2, ANK2, ANOS1, AP2M1, APOA1, ARG2, ARL5A, ARPP19, BAG3, BCHE, BCL11B, BEX1, BGN, BMP6, BMP7, BPHL,
C1QTNF3, CAP2, CASP2, CASP7, CBFB, CCL5, CCN2, CD34, CD38, CD93, CDH5, CHI3L2, CHL1, CLGN, COL10A1, COL11A1, COL2A1, COL9A1, COL9A2, COLEC12, COX5A, CPE, CRIP2, CSGALNACT1, CSPG5,
CTPS1, CXADR, CXCL14, CYCS, CYFIP2, CYTL1, DBN1, DHRS2, DIDO1, DIRAS3, DKK3, DLC1, DLK1, DNAJB6, DNAJC12, DPYSL3, DTNA, ECI2, EEF1E1, EIF3K, EIF5A, EIF5B, ELOVL2, ENPP1, EPYC,
F12, F2RL1, FABP1, FABP4, FABP5, FCMR, FGFR1, FGFR3, FKBP5, FRZB, GBP1, GCC2, GCH1, GIMAP6, GLDC, GNAS, GPATCH8, GPC3, GRK5, HERC5, HEY1, HLA-DPB1, HNRNPL, HOXC6, HSPH1,
ICAM2, IFI35, IFI44, IFI6, IFIT1, IFRD2, IGFBP5, ISG20, ITM2A, KCNJ16, KDM3A, KRT20, L1CAM, LAMA4, LAMP5, LEF1, LGR5, LIMS1, LMO3, LOX, LRP4, LSM2, LXN, LYPD1, LYRM4,
MAGEA3, MATN2, MCOLN1, MEOX2, MFNG, MMADHC, MN1, MRPL15, MTUS1, MUC2, MYH10, NAP1L3, NCAM1, NOX4, NPY, NPY1R, NRN1, NUAK1, NUTF2, OAS1, OAS2, PALM, PCBP2, PCDH9, PCOLCE2,
PCSK1, PCSK1N, PCYOX1L, PDE10A, PDZD2, PEG3, PFKL, PFKP, PGAP1, PHKA1, PLAAT1, PLEKHB1, PLN, PLOD2, PLPPR4, PMEL, POSTN, PRAME, PRKACB, PRKDC, PROM1, PRR7, PRUNE2, PSMD2, PSMD6,
PTCH1, PTPRN2, PTPRZ1, RAC2, RBM34, RBP1, RBP4, RCAN1, RCN2, REEP1, REG1A, RFC2, RGS10, RGS4, RGS5, RHOB, RNF128, RNF144A, RNFT2, ROBO1, RPP40, S100B, SCG2, SCG3, SCG5,
SCN3A, SCRG1, SELENOT, SERPINI1, SLC39A14, SOBP, SORBS1, SP110, SPARC, SRPX, SSBP1, STARD7, SYNM, TAC1, TACC2, TAF7, TBC1D16, TBXA2R, TCEAL2, TCP1, TDO2, TESC, TF, TGFBR3, THBS2,
TIMP4, TMC6, TMEM185B, TNFSF4, TNIK, TNMD, TRIB2, TRIM9, TSPAN13, TSPAN7, TSPAN8, TUBA1A, TUBB2A, TUBB2B, TXNDC9, TYRP1, UGT2B28, USP18, WASF1, ZFHX4, ZMPSTE24, ZSCAN18

Down-regulated or lower (248):
RAB11FIP1 S100A6 ADAP1 GABRP MRPL48 DUSP5 RHCG AHR MYOF CCNG2 CTBP2 AKR1C3 TGFBI KRT17 ACP5 KRT6A IDS ADIRF DEFB1 OSR2 HOMER3 SGMS1 RAB9A MS4A3 CTSB
TRIP6 CDK14 CTSH TBC1D2 RAD23B PALLD GRN RXRA GSTP1 PAK1 CAMK2N1 LCN2 NOD2 CLEC11A SORBS2 KRT5 MMP7 FGFBP1 AKR1C2 SMS GPR183 PPP2R5E INSIG1 GAS6 RAB25
SCGB2A1 AMIGO2 S100A11 SERPINA1 ATP11B KRT81 RGCC APLP2 CCL20 ENPP2 S100A7 RPS4Y1 RNF167 S100A8 ENTPD4 BIRC3 RGS13 TNS3 P4HTM F13A1 ABCC3 NRP1 CHMP4A EXT1 PDZK1IP1
SAT1 CAMKK2 RNASE1 SPRR1A WNT5A KRT7 ATP6V1D BLNK CYBB STC2 CRYAB FHOD3 VNN1 BASP1 LPAR1 PKM OPN3 LTF SRC VTCN1 PBX3 PEA15 G6PD PRG2 SCNN1A
KRT23 PSTPIP2 DTX4 TPM2 ANXA1 TST SQSTM1 RAB38 VEGFA PPP1R15A PADI2 EREG AK1 TRIB3 VPS72 LGALS2 MILR1 DPYD DKK1 ALCAM HGF CAV2 HERPUD1 DMXL2 SCGB2A2
AREG RBM47 IRS2 ADCY9 EHF ELF3 FIS1 AMOTL2 TUBB6 SIK1 NIT1 SLC39A6 CLEC7A CD84 S100A12 CD52 LITAF PTGDS CRABP2 NFATC3 EFHD1 ZBTB18 PPL SUSD6 HMOX1
NCF2 STK26 TRAM1 SHB GALNT6 NAGA CSTA MLPH NR1H2 CST6 PRPF4 DHRS9 SLC31A2 KLK10 CLEC10A IGFBP6 ALOX5AP MMP9 JCHAIN CEACAM6 CITED2 LMO4 AKR1C1 MKNK1 RTL8C
GPRC5A CPM S100A2 PI3 EXPH5 MPO AHNAK APOBEC3B CD9 IL1A PTPN2 DUSP10 PTN ALDH1A3 ITGAM FTH1 KYNU RAB13 LAMC2 TUFT1 SGK1 TACSTD2 IRAK3 BIK NPRL2
SPRR3 SLPI ALOX5 RAB14 SERPINB1 CPA3 CXCL13 DNAJB2 LGALS3 CLCA2 IRF6 CAPG CES1 CAPN2 CX3CR1 TNFAIP2 CTSG ST18 MET JAG1 KLK6 TPSAB1 CYB5A TTN GNA15
DAB2 GRB7 CRISP3 CD14 PLAU TBX3 KLK11 S100A9 ARAP1 CRYBG1 SCGB1D2 LMNA BTG1 CEP57 APOBEC3G FNBP1 TPSB2 ENC1 KRT14 PLAUR MDFIC IL1R1 ZC3H12A
